Set: BRD-K05114711_-666_HT29_6.0_h_10.0_um
Species: Homo sapiens
Database: Harmonizome dataset LINCS L1000 CMAP Signatures of Differentially Expressed Genes for Small Molecules
Set type: small molecule perturbation
Association: gene-small molecule associations by differential expression of gene following small molecule perturbation
Measurement: gene expression by L1000 assay

Increased expression (13):
CD163, SQSTM1, FBN2, INSIG1, PDGFRL, MFAP5, ACKR3, UBE2B, RFC5, CXCL14, 1060P11.3, HMGCS1, DDIT4

Decreased expression (17):
MPO, SFTPA2, TFPI2, POSTN, TIPARP, CST7, NDNF, ALDH1A3, SMAD3, WNT5A, PCCB, NME4, CEACAM1, FOLR1, TM4SF1, PTGS2, CD24
